# NN-Dimethylformamide-1400 mg/kg in Saline-Rat-Kidney-5d

Organism: Rattus norvegicus
Source: Enrichr library DrugMatrix
Set type: genes differentially expressed in rat or human cells and tissues after a compound
Resource: https://ntp.niehs.nih.gov/drugmatrix/

Up-regulated or higher (285):
Slc6a12, Churc1, Dapk1, Stard10, Shisa5, Banf1, Hnrnpk, Scn1b, Gabarap, Zfp36, Dusp2, Esd, Fkbp1a, Rps3a, Gdf15, Rps10, Pck1, Polr2i, Pfdn5, Bcap31, Ndufv2, Prph, Lamtor2, Ppp2cb, Cyp1a1,
Spp1, Isyna1, Abhd8, Slc22a1, Rbm39, Trpm7, C1h11orf58, Vps25, Tmem50b, Ppp1cb, Ptpn7, Ddx24, Lmbrd1, Snn, S100b, Tmt1a, Gnpnat1, Tsc22d1, Rps17, Rpl39, Tsc22d3, P2rx2, Cxcl1, Rpl35a, Polr1h,
Hoga1, C5h1orf210, Rpl32, Alpk3, Kmt2b, Itm2c, Suclg1, Akr1b1, Enpep, Ghdc, Nptxr, Trap1, Nfe2l2, Ipo7, Psme1, Slc22a2, Arhgap18, Tmem150a, Kcna2, Kcnt1, Farsb, Prodh1, Psma2, Txnip, Ubl3,
Cdkn1c, Irak2, Hmgb1, Emcn, Mpc1, Crb3, Pnpla2, Myh11, Abcc4, Eif2s2, Cdv3l1, Gadd45a, Slco4a1, Ankrd13c, Txn1, Cidea, Rhoc, Capg, Lage3, Hspa8, Tarbp2, Gda, Tbca, Glyatl2, Sar1b,
Slpi, Hpn, Cops9, Creld2, Cycs, S100a4, Gsta2, Rai14, Ugp2, RGD1564906, Sod2, Bsg, Ccl2, Cdc50a, Ppp1ca, Map2k5, Ythdf3, Sik1, Atp1b1, Akap4, Katnbl1, Defb1, Cept1, Popdc2, Tm9sf2,
UGT1A6, Adamts1, Sars1, Kti12, Cox7b, Nlgn2, Rps20, Pnpt1, Mrps5, Gldc, Igfbp5, Eif3h, Irf9, Gstp1, Emc3, Per1, Mrpl18, Baat, Serpini2, Slc6a18, Plat, Tacstd2, Nudt4, Spon2, Tceal9,
Hadhb, S100a1, Pcmtd2, Foxn3, Tmed7, Tns1, Foxa3, Pkd2, Shmt2, Ndufb7, Ibsp, Fgl2, Bsnd, Ube2v2, Sult1a1, Kdelr2, Herpud1, Rpsa, Pnp, Rps19, Dgat2, Auh, Slc25a25, Flna, Acsl4,
Resf1, Ndufb10, Col4a5, Lcn2, Capn15, Slc17a5, Zfp354a, Atp1a3, Clcnka, Il6, Ndufs2, Tmed2, Atp5pb, Acy1, Mgat3, Tcp1, Thap4, Kdelr1, Psmb3, Nupr1, Bola1, Mag, Perp, LOC679725, Kiaa1191,
Eif4a1, Rsl1d1, G0s2, Dnaja2, Cebpd, Hand1, Cisd1, Adra1b, Fmc1, Hspa5, Tnf, Sult1c2a, Ugdh, Klhl22, Ephx1, Rrp7a, Pmvk, Cp, Nipsnap1, Smad5, Hspe1, Anxa1, Pabir1, Nnt, Sh2b1,
Araf, Lyz2, Asic3, LOC685548, Cdo1, Amfr, Ran, Chst10, Btg2, Pld2, Fabp4, Mfn1, Brox, Cyp1b1, Wfdc2, Manf, Rpl6, Son, Leng9, C1qc, Nat8f3, Col18a1, Mrps25, Clec4f, Rps6,
Grhpr, Ppp4r3a, Mrpl15, Slc4a11, Uqcrh, Zfp746, Sert1, Acadvl, Cyb5a, Gsta3, Slc25a33, Mif, Ybx1, Faap24, Grpel1, Vps51, Rpl23, Ldha, Pip5k1c, Pklr, Hmox1, Anxa5, Luc7l2, Gnb1, Usp2,
Mcrip2, Rarres2, Cryab, Rpl12, Chchd3, Gpha2, Ldhal1, Tprg1l, Klf6, Ostf1

Down-regulated or lower (315):
Abhd17c, Acadl, Acadm, Acox1, Acsm2, Acyp1, Adh1c, Adora3, Agrn, Agtrap, Agxt2, Ahcy, Akr1a1, Akr7a3, Alb, Anapc5, Ankmy2, Anp32a, Anp32e, Ap2m1, Apcs, Apoe, Apoo, Arl2bp, Arl8b,
Arpin, Aspa, Atp2b1, Atp5f1c, Atp5f1d, Atp5mc2, Atp5po, Atp6ap2, Atp6v0e2, Atp6v1a, Atrnl1, Babam2, Bckdk, Bex3, Bkgd, Bmal1, Bnip3l, C13h1orf115, C18h18orf32, C1qbp, Calm3, Calml4, Canx, Casr, Cbr4,
Ccdc47, Ccl6, Cd63, Cd74, Cdc42, Cdh1, Ciapin1, Clns1a, Cltc, Cltrn, Cnppd1, Coa5, Col6a3, Commd8, Copb2, Coprs, Cops4, Cops6, Cotl1, Cox5a, Cpq, Crtap, Csad, Cstb, Ctdsp1,
Cth, Ctsl, Cxcl12, Cxxc5, Cyp4a8, Dao, Dcn, Dcxr, Ddc, Derl1, Dhtkd1, Dio1, Dmgdh, Dnpep, Dpp4, Dpp7, Dpys, Dram2, Dusp7, Eci3, Eef1b2, Eif4g2, Emc10, Enpp1, Ephx2,
Ermp1, Espn, Ethe1, Etnk1, Fahd1, Fbln5, Fbp1, Fbxo7, Fbxo9, Fbxw11, Fbxw5, Fhl1, Fmo1, Fth1, G6pc1, Galnt11, Gamt, Gatm, Gc, Gclc, Ggh, Gipc2, Glul, Gpx3, Gspt1,
Gstt3, Gucy1b2, Haao, Hbs1l, HIST1H4B, Hmga2, Hmgn1, Hnmt, Hsbp1, Idh3g, Igfbp3, Igsf11, Immt, Isoc2b, Kifc1, Krt7, Lactb2, Lamp1, Laptm4b, Ldhd, Lhpp, Lias, LOC302085, LOC690109, Lrp2,
Lrpap1, Ltbp4, Lypla2, Maf, Manba, Mdh2, Mgst1, Micos10, Mogs, Mrfap1, Mrpl16, Mrpl28, Mrps23, Mrps33, Mrps35, Msrb1, Ndrg1, Ndufa5, Ndufaf8, Ndufs7, Nek7, Nit1, Nrep, Nsmaf, Nudt16l1,
Odc1, Oplah, Oxa1l, Pacc1, Pah, Park7, Pccb, Pcyt1a, Pdia3, Pdk2, Pecr, Pgam1, Pgap6, Pgk1, Phb2, Phpt1, Pkig, Plac8, Plau, Plbd2, Plcg1, Plekha1, Plekhb2, Pmpca, Ppp1r1a,
Prlr, Proc, Prodh2, Prxl2b, Psat1, Psma1, Psmd2, Psph, PTHR1, Ptpn11, Pttg1ip, Pxmp2, Pyroxd2, Rab17, Rab29, Rack1, Rbbp7, Rbm8a, Rbp1, Rbpms2, Rdh16, RGD1561181, Rhcg, Rho, Rhot1,
Rnf10, Rnf5, Rpl10, Rps15, Rps8, Rraga, RT1-Da, Rtl8a, Rufy1, Samm50, Scnm1, Scoc, Sdhb, Selenop, Serp1, Sesn1, Sf3b2, Sft2d2, Sh3tc2, Skap2, Slc16a1, Slc19a1, Slc22a12, Slc25a10, Slc25a3,
Slc25a30, Slc25a45, Slc29a3, Slc37a4, Slc38a3, Slc39a8, Slc3a1, Slc4a4, Slc6a8, Slc7a12, Slc7a7, Slco1a1, Slco1a8, Snx5, Snx6, Sorbs1, Sparc, Spp2, Sptbn1, Srsf5, Stard7, Stmn1, Dst, Sumo3, Swi5,
Sypl1, Tagln2, Tardbp, Tbc1d14, Tbce, Tff3, Tgm2, Thada, Thnsl2, Timm17b, Timm23, Tln2, Tmem134, Tmem147, Tmem14c, Tmem256, Tmem51, Tollip, Tpcn1, Trim2, Trim28, Trim35, Tsen34, Tspan3, Tst,
Tuba1b, Tubb4b, Uap1l1, Umod, Upb1, Uqcrc2, Use1, Uso1, Wbp2, Wdr83os, Wls, Xylb, Zfand6, Zfp469, Znrf1
